CPC004 HCC515 6H-BRD-A75409952 (wortmannin)-10.0
Homo sapiens, Enrichr library LINCS L1000 Chem Pert

Set type: genes differentially expressed after treatment with a drug or compound
Resource: https://clue.io/

Up-regulated or higher (47):
AASS, PGAM1, ATP2A3, CBLL1, BNC2, TAPBPL, AOX1, COL4A3, INTS9, KIF22, SEC63, NR4A2, ARHGAP12, ANXA2P2, CCKBR, C1orf35, DKFZP434A062, CHIC2, RELB, EI24, TRIM13, KLHL9, ZKSCAN4, ASPN, PTK2B,
TSKU, PKP3, CAPN10, ARHGDIA, TBC1D1, POLD4, IGHM, IL16, MRM2, CTRB2, GNL3L, TAX1BP1, EDA, ADCY3, ATN1, ANXA2P1, FSD1, STK10, ATP2B3, PAGR1, LOC100507009, CLCNKB

Down-regulated or lower (36):
HOMER2, YJU2, ARHGAP35, BCLAF1, GGTLC2, CD24, COPZ2, CHMP6, HLA-DMA, CACNB1, CEP85, COL11A2, AKR1C1, NREP, ASPH, GRB10, COBLL1, EED, HDLBP, GNA15, SH3BP5, CREBBP, CREBZF, ATP2C1, CREM,
DEPDC5, PRAF2, AURKA, ACSBG1, UTP25, ZNF821, AVEN, BSPRY, EPAS1, GOLGB1, DYRK1B
